# Pro-B Baf3 Tyrosine Kinases GSE111292 4

Organism: Mus musculus
Source: Enrichr library RNAseq Automatic GEO Signatures Mouse
Set type: genes differentially expressed between conditions of a GEO RNA-seq study

Up-regulated or higher (250):
2900026A02Rik, Aars1, Abcc1, Acap2, Actb, Actg1, Actn1, Actn4, Actr2, Actr3, Adam8, Adam9, Angptl2, Antxr2, Anxa1, Anxa2, Anxa5, Apobr, Aqp9, Arhgdia, Arhgdib, Arid5a, Arpc5l, Arrb2, Asf1b,
Asns, Atf6, Atp13a2, Atp13a3, Atp1b3, Atp2a3, Avil, Azin1, B4galt5, BC005537, Capg, Capn2, Card11, Casp3, Ccl9, Ccr1, Cd53, Cdk18, Cdkn1a, Cfp, Clec4e, Clic4, Clspn, Cndp2, Coro1a,
Coro7, Cox5a, Cpa3, Csf1, Csprs, Cyb5r1, Cyth4, Dmpk, Dnmt1, Dok2, Dpep2, Dusp6, Edem1, Eea1, Ehd2, Entpd5, Epsti1, Esyt1, Etv5, Etv6, F5, Fam111a, Fam8a1, Fcer1g, Ffar2,
Filip1l, Fkbp1a, Flna, Flnb, Fmnl1, Fnbp1, Fosl2, Foxm1, Fth1, Fxyd5, Fyn, Gch1, Glipr1, Gm5641, Gnai2, Gng2, Gpd2, Grn, Gtpbp2, Gzmb, Gzmc, Hcls1, Helz2, Hip1, Hk3,
Hmga1, Hmga1b, Hspa5, Hspa9, Ifi27, Ifitm3, Ifnar2, Igfbp4, Igsf8, Il18rap, Incenp, Iqgap1, Itgam, Kcnn4, Kif23, Klf6, Kpna2rt, L1cam, Laptm5, Lasp1, Lgals1, Lgals3bp, Lgmn, Lig1, Lmna,
Lmnb1, Lmo2, Lonp1, Lrrc59, Lsp1, Lyn, Lyz2, Mapk12, Mcm10, Mcm5, Mdm2, Mmp9, Msn, Mtap, Mtdh, Mthfd2, Mybl2, Myh9, Myl12a, Nars1, Ncf1, Ncoa7, Ndrg1, Nsd2, Oas2,
Oas3, Osbpl8, Padi2, Paqr7, Pbk, Pclaf, Pdp1, Peak1, Pfn1, Phc2, Phf10, Pla2g4a, Plaur, Plec, Plp2, Pml, Ppp1r18, Prkd2, Cap1, Psat1, Pstpip1, Ptgs1, Ptk2b, Ptprc, Lars1,
Rab7, Rasa1, Rbl1, Rbms1, Rbpj, Rbpj-ps3, Rhbdf2, Rigi, Rnf130, Rnf213, Rrm1, Rrm2, Runx3, S100a11, S100a6, Scpep1, Selp, Septin9, Spp1, Sh2b3, Sh3bgrl3, Sh3bp2, Shmt2, Sik1, Slc16a6,
Slc1a5, Slc20a1, Slc2a3, Slc39a14, Slc43a3, Slc7a1, Lat2, Slfn4, Slfn5, Smarca4, Spi1, Spred1, St3gal2, Stat1, Stmn1, Syne3, Sypl1, Tagap, Tagln2, Tecpr1, Tes, Tgfb1, Tln1, Tm6sf1, Tmsb4x,
Top2a, Lcp1, Tpm3, Tpm4, Trim35, Trpv2, Ttc7, Tuba1b, Tuba1c, Tuba8, Tubb5, Tyrobp, Ubald2, Ube2s, Ubl3, Ucp2, Uhrf1, Uqcrq, Vasp, Vim, Wars1, Ywhag, Zc3hav1, Zfp710, Zyx

Down-regulated or lower (250):
2410002F23Rik Abca1 Abca2 Abca4 Abcb10 Abhd4 AC149090.1 Acss2 Add3 Adgra3 Adi1 Aff3 Ajm1 Ak3 Ak4 Ankrd28 Arap3 Arfgap3 Arhgap28 Arl4a Arrb1 Asrgl1 Atg2a Atg2b AW549877
B3galnt2 Bnip3l Calcoco1 Calr Ccdc88c Ccr2 Cd44 Cdk6 Cercam Ces2g Cilk1 Clint1 Clk1 Clk4 Col5a1 Coro1b Cpt1a Cracd Crebrf Creg1 Crtc1 Csf2rb Csf2rb2 Csgalnact1 Csgalnact2
Cst7 Ctdsp2 Ctnnb1 Cuedc2 Cul7 Cux1 Cxcr4 Dapp1 Dcaf8l Ddb1 Ddx17 Dennd4a Dhcr7 Dtx3 E2f6 Ell2 Eml3 Enah Erbin Erlec1 Ern1 Espnl F10 F2r Fads2
Fam107b Far2 Fbxo9 Flcn Fut7 Fut8 Gab2 Gabarapl1 Gata1 Gata2 Gclm Gcnt1 Gga2 Gigyf1 Gk Gli2 Glo1 Gm11843 Gm15280 Gm44245 Gm4631 Gnl3 Gorab Gria3 Gse1
Gss Gvin4 Gypc H1f0 Hba-a1 Hbp1 Hectd1 Heg1 Herc1 Hsd3b7 Hycc1 Idh1 Idi1 Ifitm1 Ifngr1 Ikzf2 Insig1 Ip6k1 Iqgap2 Irak3 Itga4 Itgb3 Ivns1abp Kazn Kdm3a
Kifap3 Klf1 Klhl24 Kmt5b Lbh Ldb1 Lpin2 Lrp12 Maged1 Maml3 Man1a Mbtd1 Mc5r Mt2 Muc13 Muc6 Mxi1 Myb Mylk Myo6 Nadk2 Ncoa4 Nfe2 Nin Nme7
Nnt Noct Myc Nolc1 Nr1d2 Nucb1 Ocrl Osbpl1a P2rx4 P2rx7 Padi4 Paip2 Paqr8 Pcmtd2 Pdcd11 Pdcd4 Pde3b Pdzk1ip1 Pik3c2g Pik3ip1 Pim1 Pink1 Plaat3 Plac8 Plek
Plxdc1 Plxdc2 Pnisr Podxl Prkar2b Prkca Prpf19 Psmb8 Pten Ptov1 Ptpn14 Ptprcap Ptprj Rab37 Rab38 Rab44 Ramp1 Rbm38 Rcl1 Rgl1 Rhag Rnasel Rnf125 RP23-281F13.1 RP24-560O24.2
Rpl36a Rsrp1 Runx1 Scin Sfr1 Sipa1l1 Slc18a2 Gda Slc38a6 Slc48a1 Sord Sox6 Spns2 Spns3 Spta1 Ss18 Stab1 Stard4 Stat5a Stim2 Stx5a Suclg2 Taf4b Tal1 Tap1
Tap2 Tbc1d2b Tbxas1 Tcp11l2 Tfr2 Tkfc Tmem131l Tmem51 Tmt1a Tnfaip8 Tnfrsf14 Trim58 Ttc3 Uap1l1 Ube2v2 Usp11 Vegfb Vps13a Wdr12 Xylt1 Zbtb16 Zfand5 Zfp652 Zfp655 Zfpm1

Study: GSE111292
